Organism: Homo sapiens
Source: Enrichr library Drug Perturbations from GEO
Set type: genes differentially expressed after treatment with a drug or compound
Resource: http://www.ncbi.nlm.nih.gov/geo/

Up-regulated or higher (239):
ACYP1 ADRM1 AIRIM ALG2 ANAPC15 ANKRA2 ARMCX6 ARRDC4 ATP5F1D ATP5F1E ATP5MJ ATP5MK BCAS2 BLOC1S2 BRD2 BSG BTG2 C11ORF48 C12orf57 C14orf119 C1orf122 C9orf78 CACNG5 CAMLG CBX4
CCNG1 CCT6A CDIPT CDKN1A CEBPB CISD1 CMTR2 COMMD6 COX7A2 COXFA4 CRABP2 CREG1 CS CST3 DCAF6 DCXR DNAJA1 DYNLL1 DYNLT1 DYNLT3 EBNA1BP2 EDF1 EEF1A1 EEF1A1P9 EEF1A2
EI24 EIF1 EIF2S1 FAM53C FOS G6PD GADD45A GAR1 GDF15 GDI1 GLA GLRX2 GNPNAT1 GRN GTF3C6 H1-10-AS1 HES6 HLA-A HSP90AA1 HSPA1A HSPA1B HSPA2 HSPA8 HSPH1 ID2
IER2 IER5 IER5L INAFM1 IRF7 ISCU ISG15 JUN KDELR1 KGD4 KLF10 KRT10 LAP3 LINC01003 LOC100129361 LOC100288099 LOC100289079 LSR MAFB MAGED1 MAGED2 MAIP1 MAP1LC3B MARCKSL1 MB
MEA1 MIR1244-3 MIR22HG MIR663AHG MLF2 MOAP1 MRPL32 MRPL33 MRPL49 MRPS24 MT-ATP6 MT-CO1 MT-CO2 MT-ND2 MT-ND3 MT-ND4 MTCH1 MYD88 MZT2A NACA4P NBPF11 NBPF14 NBPF15 NBPF9 NCBP2
NCOA4 NDUFB11 NDUFB3 NDUFC2 NIPSNAP3A NMB NME4 NOP58 NPIPB5 NRARP NSA2 NUDT15 OCIAD2 ODC1 PABPC3 PCNA PDRG1 PET100 PFN1 PGRMC1 PHF5A PHLDA2 PIGF PIP4K2C PKD1P1
PKM PMAIP1 POLE3 POLR2I POLR2K PPDPF PPT1 PRKCSH PSMC4 PSME2 PTRHD1 QARS RAB13 RAMAC RBM18 RBM4 RNF113A RPL27 RPL36 RPL39 RPL41 RPL5 RPL6 RPP21 RPS13
RPS25 RPS27 RPS27L RPS3A RPS7 RPS8 RSRP1 RUSC1 S100A11 SAC3D1 SAT1 SCARNA15 SDCBP SEC61G SELENOK SELENOS SELENOW SERTAD1 SF3B4 SFN SH3BGRL3 SIRT7 SLC10A3 SLC1A5 SLC50A1
SLU7 SMG8 SNHG15 SPATA20 SRP14 SRRT SRSF2 SRSF6 STRA13 SUMF2 SUMO4 TAF9 TBCC TERF2IP THAP10 THAP9-AS1 TLNRD1 TMA7 TMEM14A TOB1 TOMM7 TP53 TPT1 TRIAP1 TRIM28
TUBA1A UBB UBE2A UBL5 UBQLN2 UFC1 UQCRC1 UQCRQ VMA22 YIPF3 ZFAND2A ZNF263 ZNF581 ZWINT

Down-regulated or lower (361):
HILPDA, HK1, TPD52, VOPP1, FNBP1L, CENPA, EPC2, TRMT112, ADNP, SEC24B, DHRS2, PTMA, PNRC2, NT5C3A, MED13, PTGES3, MAEA, TUBA1C, MBTPS1, CD24, PICALM, NIF3L1, XBP1, ESRP1, RNF149,
YEATS4, NMD3, KCNJ3, FOXJ3, AMIGO2, ELOVL7, P4HB, RPS6KB1, SLC25A5, H2AC19, UMAD1, PFN2, SGMS1, TNFRSF11B, PJA2, HAT1, GATA3, PAPOLA, WAC, MELK, CDCA3, GNA13, BZW2, ARHGAP17, MSL2,
PRC1, H4C3, TUBD1, SLC25A6, SETP4, RAD51C, ELF1, NUCKS1, NR2F2, INSIG1, RTN4, PSMA6, RDX, SLC7A5, GAPDH, DPM1, LXN, MGST1, MRPS23, RAB1A, PPL, ACTR3, SCRN1, PPP3CA, MT1HL1,
PPM1D, CSE1L, ZDHHC20, HEATR6, PCDH10, LPCAT1, CTCF, ATP1B1, NUSAP1, TOP1, RPLP0P6, LMNB1, MNAT1, SASH1, DSCAM, KLHDC2, EIF4A1, ANLN, CSDE1, AURKA, SEC13, ANP32B, SPOPL, AMZ2P1, SLC6A14,
MTDH, MORF4L1, SHOC2, GBE1, NDUFAB1, KRT8, VPS37C, RAB10, ASAP2, NR3C1, ABL1, PRR11, UBE2E3, POTEKP, NRAS, RAN, LEMD3, GINM1, PPP2R5E, NUP35, SACK1D, CLDN7, GET1, DLGAP5, LURAP1L,
TLE1, PSMB1, NDC80, CLIC1, SCAF8, MLPH, TRIQK, TM9SF2, STAU1, MT1X, TLK2, UBA2, HMMR, RHPN2, DCPH1, TOP2B, DEK, SUSD6, PRMT6, METRNL, TRIB3, RACGAP1, TPD52L1, ARPC1A, MT1G,
CTDSP2, LOC100505584, KRT19, UXS1, PPP3R1, CCDC6, PCBP1, USP32P2, STAG2, VAV3, SRP19, MTMR12, TXNIP, SLC38A1, EIF3CL, MRPS28, SERINC5, ATP6V1E1, TSG101, OSBPL9, TUBA1B, UBE2S, BAMBI, MIR21, NOL11,
LCMT1, RAB8A, PSMG2, TRIM24, NCK2, APPBP2, GPRC5A, NET1, LYPD6B, PNRC1, SPAST, IRS1, RXRA, SPIN1, TXNRD1, GOLGA5, SH3BP5, CTBP2, FBXO34, WBP1L, PLK2, MAP4K3, RPL3, MREG, EEIG2,
EMP2, TUBA3C, NCOA3, HSPA5, ATXN7L3B, UBL3, WWP1, GPR160, LUZP6, AMOTL2, TUFT1, TRIM33, TBC1D9, TMBIM4, TRIM16, MT2A, TTK, PRPSAP2, TMEM14B, FOXO3, LOC100506847, SACK1B, EMC2, RARS1, GNAI3,
ATP6V0D1, ATP9A, CNOT6, HJURP, RAD23B, FDFT1, CHST15, MAPK6, MRPL27, HSP90B1, STK24, MAP2K1, SMIM14, GOLPH3, SEPHS2, NEAT1, ZC3H4, SDC4, TPX2, CYP1B1, ATG5, MB21D2, MOB4, CHCHD3, MORF4,
CDH1, TRIM37, PARN, SLC38A2, UBE2R2, TUBB, TEX2, BRIP1, GLRX5, ZNF217, TKT, PRR15L, ANXA2P2, GTF2IP1, CD9, CMC2, HIF1A, APP, EOLA2, BUB1B, RNF13, KPNA2, ANKRD27, NEK7, UBE2C,
PPP1CC, ERMP1, PLEKHF2, LDHA, RUMY4, GRHL2, PTMAP5, COIL, PUM1, SRPK2, JARID2, PBX1, RAB6A, SLC39A6, FBXW11, PTPRK, PTP4A2, YWHAQ, NSMCE2, CA2, EIF3E, COX8A, YWHAZ, PTBP1, EEF1G,
ZDHHC7, SLC2A1, SRSF3, MAL2, SLC7A2, SYTL2, RAP1B, SETD1B, USP32, GRB2, RBMS1, MT1H, ZFP36L2, MTFR1, MIF, SYAP1, SYT1, PUM2, MT1F, ZNRF1, ATP8B1, DHX15, DKK1, BASP1, SULF2,
ATRAID, GTF2IRD1, CXXC5, BCAS3, LRP11, SNX10, CAV1, UBE2G1, KYNU, SPCS2P4, XPO6, ARL8B, SEMA3C, AARS1, GPBP1, FUT8, ANKMY2, PDCD10, VAMP8, ACTB, ANXA2, DDIT4, PPP6R3, MIR4435-2HG, PMEPA1,
SPINT2, LYPD3, CDKN3, NRIP1, DNAJB11, NPTN, IRF2BPL, EPS8, PSMC6, GDI2, PIM3

Gene set: cisplatin DB00515 human GSE28274 sample 2531
Study: GSE28274
